Gene list: P53-Rbm25-Mediated Circamotl1L Biogenesis Set GSE113179 1
Species: Homo sapiens
Database: Enrichr library RNAseq Automatic GEO Signatures Human
Study: GSE113179
Set type: genes differentially expressed between conditions of a GEO RNA-seq study

Up-regulated or higher (250):
ABL2, ACAT1, ACO2, ADAM15, ADAM9, ADCY9, AGO4, AJUBA, AKAP12, AKIRIN1, AMMECR1L, ANKRD12, ANKRD52, ANXA1, ANXA6, ANXA7, AOC3, ARHGAP19, ARHGAP21, ARRDC3, ATXN1, BCL2, BCL7B, BDKRB2, BICC1,
BLOC1S5-TXNDC5, BRAF, BRD10, C19orf38, CA9, CADM4, CAMTA2, CARM1, CBS, CCN1, CCT5, CD164, CDCA7L, CDK14, CDK16, CDK6, CDV3, CEACAM19, CENATAC, CEP20, CPA4, CREB3L1, CREBL2, CREBRF, CSE1L,
DAB2, DCP2, DCTN4, DDI2, DDIT3, DENND1B, EEA1, EIF3CL, EIF3F, ELFN2, ELK4, ELP1, ENAH, ENTPD4, ERO1A, ETAA1, EVI5L, EZR, FAM3C, FGFR3, FGFRL1, FHL2, FNBP1, G3BP2, GALNT2,
GANAB, GAPDH, GAS1, GFPT1, GNA11, GOLGA2, GOLGA8N, GPD2, GPT2, GRB10, GRPEL2, GSK3B, GTF2H1, GTF2H2B, GTF2H2C, GXYLT1, GYS1, HABP4, HAPSTR1, HDAC1, HEXIM1, HK2, HKDC1, HSDL2, HSP90AA1,
HTT, ICMT, IER2, IGF2R, IGFBP3, ITPR2, JMY, KDM2B, KLF6, KLHDC10, KLHDC3, LCN10, LCN15, LCOR, LDLR, LOX, LPL, LPP, LRIF1, LTBP1, MAP3K2, MARCKS, MATCAP2, MCCC1, ME1,
MEF2B, MESD, MFAP3L, MKNK2, NANP, NARF, NBPF5P, NDRG1, NDUFS2, NFIA, NFIB, NFIL3, NPR3, NUFIP2, ONECUT2, OSBPL11, P2RY6, PAFAH1B1, PAFAH1B2, PAPPA2, PCGF6, PCNX3, PDE8A, PDP1, PFKL,
PHACTR2, PHTF2, PITX1, PKD1P1, PODXL, PPP1R15B, PPP1R3B, PPP3CB, PRDX4, PRKAA2, PRKCSH, PRR14L, PSAT1, PSPH, PTBP1, PTPRJ, PTPRQ, RAC1, RBAK, REEP5, ROBO1, ROR1, RP11-407N17.3, RPS28P7, SAP30,
SARS1, SBDSP1, SESN2, SESN3, SETBP1, SF3B2, SH3BP5, SIAH2, SIPA1L1, SKA1, SKIDA1, SLC1A5, SLC39A14, SLC5A3, SLC6A8, SLCO2B1, SMARCC1, SNRK, SP4, SPECC1L-ADORA2A, SRGAP2B, SRGAP2C, ST13, SULT1A4, TBC1D9,
TBL1X, TCF3, TDG, TFAP4, TGFBR1, THBS1, THOC7, TLK2, TM4SF1, TOM1L1, TOP2B, TPM4, TRIB3, TRPS1, TSC22D3, TUFT1, TXNDC12, UBE2S, UBE3A, UBP1, USP37, VCPIP1, VOPP1, WBP11, WDR1,
WWC2, YAP1, YOD1, ZBTB34, ZBTB44, ZBTB5, ZDHHC16, ZFAND3, ZKSCAN1, ZNF121, ZNF227, ZNF37A, ZNF41, ZNF426, ZNF616, ZNF702P, ZNF714, ZNF721, ZNF761, ZNF765, ZNF860, ZNF875, ZSCAN29, ZW10, ZZZ3

Down-regulated or lower (250):
EIF4EBP2, SERPINE2, SPCS3, GDA, CBX2, MEST, CYSRT1, CFAP20, SH2D2A, TP53, SLC17A5, IFI44, PLCH2, AEN, PTBP2, CTD-2192J16.17, OSBP2, IFIH1, DHX58, PPP6R1, MMP15, EID1, ATP2B4, GNG12, PHLDA3,
TWF2, HECTD3, BIRC3, E2F4, PDE2A, TMED7, PCDH1, TMEM127, GTF2IP4, GRM4, ZBTB47, FXYD3, VASN, MAP3K12, PLAAT4, FMNL2, TBC1D2, CCL5, ARL5B, ITGB4, LRP8, ST6GALNAC4, CFB, ARL6IP1, GRAMD2B,
VAPA, AC004231.7, PRPS1, EHF, FMC1-LUC7L2, TRIM29, KIR2DL5A, CNOT7, IDS, COL9A3, AC007192.4, PSMC3IP, KIFBP, HERC5, UBE2L6, RIGI, OASL, RDH10, PMM2, MSRB1, ATP1B1, NPTXR, TRIM14, PCDHAC2, STING1,
ICAM1, SLC6A9, GDF15, CPNE8, LEPROT, KIF3B, BMF, NXT2, OXSR1, RAB31, SPINK1, DHX38, ADAMTSL4, SPOCK1, DDX60, CTSD, MT2A, DCTN6, SERINC5, PML, CNTNAP1, AHNAK2, CCDC6, ALDH3B1, CISD3,
SLC1A1, RP11-507K12.1, FADS1, ZNF526, HAP1, DMAC1, UBE2J1, RPS27L, POLE3, ENO1, TNFRSF21, GSN, NOTCH3, TXNDC5, ITGA3, ZC3HAV1, TNFAIP2, CDC42, LRFN4, TRANK1, CHPF, AL513122.1, TAPBP, IFI27L2, RENBP,
EPS8L3, NAA50, DDR1, FURIN, GLB1L2, RAI14, DUSP5, UNC13A, UBQLN2, TP53INP1, GDF1, ISG20, ARID5B, INPPL1, HMGA1, ACVRL1, SERPINH1, TMSB4X, AKR1C2, H1-0, CNNM4, COL27A1, ANXA8, NCF2, SLC25A45,
PIK3R2, GIPC3, PSCA, IER5, C11orf86, CTDSP2, ABCA1, B4GALT5, CGA, MARVELD1, SLC9A3, VSIR, TRAM2, GLMP, ATG16L2, MMP17, VMP1, OAS2, RNF44, KCNJ16, IFIT3, PLEKHG1, TMEM87A, SLC25A24, IGFBP6,
ISG15, GOLM1, MAP2K3, TAP1, CCN3, AOPEP, SND1, COX14, PHOSPHO1, NAA15, MYD88, PPP2R1B, PTP4A3, TGM2, PNRC2, HELZ2, TYK2, PRR15, KIF3C, PTGES, TXNIP, IFI27, MAST2, SLC39A8, HIGD2A,
NIBAN2, IDO1, CDKN1C, CILK1, RIN1, SFXN5, IFI6, CTSS, FSTL3, PDZD2, ATP8B2, CCDC47, CTD-2192J16.20, ABCC3, CERCAM, LIPA, PLAAT2, SCARA5, TP53INP2, IL4R, MCAM, IRF1, CEACAM7, PPIB, AREL1,
TMEM97, IFIT2, HLA-F, AHNAK, TOMM5, ELOVL7, PRXL2A, FABP3, CD44, DENND2B, SLC25A1, NFKBIA, IL7R, NR4A1, CHST11, MYO1E, ETV4, TMED5, LPCAT3, FN1, P3H4, ATG2A, DUS1L, CDKN1A, PDK4
